Gene list: TNFRSF21
Organism: Homo sapiens
Source: Harmonizome dataset LINCS L1000 CMAP CRISPR Knockout Consensus Signatures
Set type: gene perturbation
Association: gene-gene associations by differential expression of gene A following perturbation of gene B
Measurement: gene expression by L1000 assay
tumor necrosis factor receptor superfamily, member 21. This gene encodes a member of the tumor necrosis factor receptor superfamily. The encoded protein activates nuclear factor kappa-B and mitogen-activated protein kinase 8 (also called c-Jun N-terminal kinase 1), and induces cell apoptosis. Through its death domain, the encoded receptor interacts with tumor necrosis factor receptor type 1-associated death domain (TRADD) protein, which is known to mediate signal transduction of tumor necrosis factor receptors. Knockout studies in mice suggest that this gene plays a role in T-helper cell activation, and may be involved in inflammation and immune regulation. [provided by RefSeq, Jul 2013] (NCBI Entrez Gene Database, 27242)
Link: https://ncbi.nlm.nih.gov/gene/27242

Increased expression (250):
ZNF395, CHI3L1, PRDX2, SORBS2, NVL, ABCC3, HSPA1A, IFI6, CXCL14, CNOT7, LIMCH1, HPCAL1, DEGS1, CTSZ, HOOK2, EGR1, ANO10, QPCT, IFIT1, SMAD7, GREM2, ZMYND8, MX1, CKS2, THBS4,
PFKP, GALE, CD9, ITPR3, SCGB2A1, CST6, TNS3, BRD2, FBN2, SDC4, SH3BGRL3, TOX3, IFI44L, SIX1, SELENBP1, ACTN4, GLOD4, STAP2, TIMP3, IFI27, NAV2, SCG5, LEPROTL1, EIF1AX, KLF6,
FTH1, PTPRE, LY6E, CSNK1G2, TMT1A, TOB1, MET, OLFM4, SLC75A1, RGS1, SLC16A3, PLEKHA5, PLPP2, KRT8, CRYM, SCARB1, MTRR, DSP, CRLF1, CALR, MXI1, CPM, BIN1, IL7R, AK1,
TUBA4A, CARD10, DGKZ, KIF5B, ZNF281, USP13, BANF1, SLC38A1, GNA11, NDRG2, SPRY2, HSPB1, MYLIP, PKM, NFIC, TGFBI, ACSL5, LPAR1, CA2, ENC1, RBM26, DNAJA3, COMP, DACH1, SLC2A3,
LCP1, HERC6, ARL6IP1, BBX, KLF5, TWIST1, PLEKHO1, HOXA10, PTPRK, GSTT1, TIMP1, RHOBTB3, EXPH5, GMDS, DDX39A, TLE1, PLCB3, RPA3, CES1, BAX, CDKN2A, LSR, RETREG1, EPHB2, FCGBP,
JMJD6, HPRT1, IPO13, GSDMD, DAZAP1, PTCH1, CIB1, GALNT11, MGAT4B, KMT5B, RARRES2, COL9A3, DENND1B, DYNLL1, COG2, FXYD6, AKAP1, NSMF, RGS13, KRT20, RAMP1, MT1M, MBL2, BANP, ELAPOR1,
ARHGEF40, NPIPA1, GNAS, CNIH4, S100A11, NRGN, PMP22, BIK, TSPO, PKD1P1, IL6R, TGIF1, CGRRF1, ZIC1, TWF2, ACTN1, BMERB1, RAB14, OASL, PLIN3, CD34, CNIH3, HIRA, ZFP36L1, PCLAF,
CLCA1, AURKB, PMM2, PLK2, CDA, LSM4, COMT, EFEMP2, NSD2, DLK1, TSC22D2, AK5, DCK, ISG15, PFN1, ID2, PPP2R5E, PPP1R14B, BST2, CKAP4, CHP1, PCOLCE, IGF1R, BBLN, SLC30A1,
CHMP7, TNFRSF12A, MGLL, MMP13, PDIA4, EGLN3, SLC2A6, LDHA, LITAF, SLIT2, ZFHX4, RXRA, DDX60, IFI44, TACC3, P4HA1, GNAI2, CHKA, DDN, RGL1, ZBTB35, ITGBL1, ENO2, WSB1, ATP5ME,
TIMM13, SPINK4, ANXA4, AMDHD2, PTPRCAP, ACAN, FLNB, VPS37B, NSL1, PLEKHA1, SMYD2, HINT1, DIO2, GADD45B, NR2F6, SERPINI1, XIC, SLC66A2, WIF1, PON2, TRMT112, NTHL1, QSOX1, MCM5, ZDHHC6

Decreased expression (249):
TNFRSF21, TIMM9, RARRES1, HLA-DQA1, S100A8, RCAN1, CYP1B1, LXN, KRT13, CXCL5, TSPAN7, NTS, PTK2, MARCKS, TRIM29, HBB, SNX10, NEFH, COL5A2, TACSTD2, DNAJC6, ARG2, PELI2, MEIS1, ALDH5A1,
ACAT2, MYH10, TFAP2C, PLXNC1, ANXA1, IGFBP2, SLC18A1, SPR, S100A9, KRT5, OXTR, SERPINB2, VLDLR, MS4A4A, ALDH1A2, TMEM255A, DKK1, TSPYL5, SOCS2, LTF, AQP3, KRT6A, H2BC5, COBLL1, BEX1,
WT1, ADM, STON1, KLK11, IFI16, ADAMTS1, AQP1, TFF1, CXCL12, SLC7A7, ADAMTS5, MELK, IL13RA2, FMO1, GSTM3, CDH3, HOXD1, RRAGD, NOVA1, PEG3, TP63, PSAT1, ADAM22, LRP2, LY96,
GRIA2, C14orf132, WIPI1, ACO1, ABCC4, SLC17A3, CRISPLD2, CPVL, GAB2, CD55, ABCC5, COL4A5, NCOA4, AZGP1, PRAME, MFAP3L, FADS1, FBXL12, LAMP3, FGF13, EDNRB, RALB, TMEM35A, GFPT2, SH3TC1,
DEPTOR, IL1B, PCK1, CPE, TJP2, SLC24A3, RNF144A, LPAR6, PRKAR2B, CD8A, ASNS, SRPX, GZMB, AKT3, TMSB15A, ATP8B4, FNBP1, KRT19, OGA, SUPV3L1, NID2, MAL, CNTN1, ACSM3, ZNF318,
MAP1LC3B, AKR1B10, NAV3, IGFBP5, NAMPT, IGFBP4, GATA2, PLAT, KRT17, VSIG4, AKAP8L, UST, PLTP, EMC2, PDGFD, OGT, MMP1, CD86, FOCAD, FLRT3, DHCR7, PRKCA, KLHL9, AKAP12, STEAP1,
DENND2D, CEP15, CLGN, ZNHIT6, KCNJ16, ADGRE1, CACNG4, GYG2, CNN1, MYOF, CCN2, DNMBP, ST3GAL6, MAGED1, CLINT1, GLB1L2, PTGER3, VTCN1, RND3, PI3, KDM3B, TMEM176A, IGF2BP3, YPEL5, LYVE1,
PRPH, UNC119B, THSD7A, GABARAPL1, BMP7, IL18, RTN1, CD40, CD38, C1QB, BLVRB, FSD1, DDX11, IMPDH2, AGTR1, NLGN4X, GATA6, DIPK1A, NR2F1, NOX4, MYO5A, SLC25A4, DCN, GATM, LMOD1,
ALCAM, TREM1, SUSD4, SPON1, SFRP1, FXYD2, POLG2, ZEB1, SPRR3, SPOCK1, PRF1, HUWE1, CMAHP, DLD, GSPT2, RGS4, SMARCC1, YKT6, PTH2R, CCDC6, CDC50A, RFC5, BBOX1, LGALS13, TBC1D31,
USP32P2, ABHD10, RAB4A, RPS5, DEPP1, TRIB3, ZFP36L2, CNOT4, CSTA, GRK5, KRT15, RTCA, YES1, DEFB1, SH3GLB1, APOD, TIE1, CYP27B1, TUFT1, LTA4H, ANKRD6, MICB, HPGD, SLC6A14
